# BRD3

Organism: Homo sapiens
Source: CM4AI KOLF21J CRISPRi Gene Perturbation Atlas, Harmonizome

Up-regulated genes (204):
ACSM1 AGBL1 APBB1IP AQP7 ARHGAP15 ARHGAP6 ARL17B ARL5C ARMC9 ASB16 ASCL2 ATOH1 AZGP1 BATF BSND BTG4 C11orf91 C1orf141 C1orf232 C20orf202 CACNG3 CADPS CAMK1 CBX4 CCL25
CCND2 CD8B2 CELF5 CES4A CFAP206 CFAP299 CFAP52 CFAP97D2 CHD9 CLDN5 CLRN2 CRHR2 CRIP1 CSAG3 CST4 CXorf58 CYP26C1 CYP4F12 DDX59 DDX6 DERA DIPK1C DMP1 E2F7 EDN3
EFNB1 ELSPBP1 ENDOU ENPP4 ENTPD3 ESRRB FADD FAM177B FAM181B FER1L6 FGD3 FKBP1C FLI1 FMO2 FNDC8 FOXP3 FUT3 GABARAPL1 GAN GAST GATA3 GBA3 GDF9 GHRH GLYCTK
GNG5B GNGT2 GP1BB GPBAR1 GPR161 GPR17 GPR26 GUCY2D H2AP H2BC3 HAS1 HDC HIC1 HIGD2B HLA-DOB HLA-DPA1 HPX HRG HTD2 HTRA4 ICAM2 IGF2BP3 IL25 INIP IRF5
IRX1 ITGA10 KCNA1 KCTD2 KLF2 LGALS14 LOC124903317 LRRC39 LRRC55 LRRC72 LSP1 MAGEB16 MAGIX MAS1 MEI1 MGAM MMP3 MS4A12 MUSK MYH6 MYL10 MZB1 NOX1 NOXO1 NTRK2
NUGGC OLFML1 OR51B5 OR52A5 OTOF OTP P2RY13 PATE2 PATL1 PAX2 PCDHGA4 PCDHGB3 PDE12 PEAK3 PHF24 PILRB PLA2G4D PLEKHA7 PNRC1 POU3F3 PRB1 PROX2 PRR20G PSMD10 PTGER2
PTH1R RAB36 RAG1 RASSF10 RSPH4A S1PR3 SCRT1 SDR39U1 SEMA4F SERF1B SERTAD2 SFT2D1 SIRPG SLC17A3 SLC22A25 SLC24A5 SLC25A45 SLC8A1 SOST SPACDR SPDEF SPINK6 SPMIP9 SRGN ST6GALNAC2
STRIP2 STX11 SUFU TACC2 TACR2 TBC1D10C TBX1 TCAP TEX13D TEX26 TEX38 THEM5 TICAM1 TIGD6 TRARG1 TRPV1 TSC22D1 TTLL5 UBE2G1 USH1C USP19 WBP1 WBP2NL WDHD1 WFDC10B
YIPF7 ZAN ZNF589 ZNRF3
